# suz12_17339329_mouse_embryonic_stem_cell_es_cell_lof_mouse_gpl1261_gse31354

Organism: Mus musculus (genes given as human orthologs)
Source: Harmonizome dataset GEO Signatures of Differentially Expressed Genes for Transcription Factor Perturbations
Set type: transcription factor perturbation
Association: gene-transcription factor associations by differential expression of gene following perturbation of transcription factor
Measurement: gene expression by microarray

Increased expression (377):
NAA50, HMCES, JAM2, MTF2, EMP1, TIPIN, KMO, TOMM7, PNMA5, OARD1, RPS26, SLC25A18, CARS1, IPMK, ST8SIA1, PHACTR1, DNAJB6, MYBL2, CDCA8, TFAP2C, GOT1L1, SPP1, GSTP1, YIF1B, NAV2,
MCM7, CCDC69, DLX4, PDHA1, NEU3, WDR4, GSTM2, SDC4, SLC22A7, ST8SIA4, ZNF655, PLAAT1, MYB, UBE2A, HPRT1, ALPI, KLF9, TET1, H2AZ2, DHX16, SLC2A9, TMC6, FRYL, KLF4, COX17,
MMRN1, FMR1NB, DCX, RPS3A, C22orf15, THTPA, TSR2, GATA4, ERO1A, RPS28, SSR4, CNDP2, GFRA2, KCNK5, LMBR1L, CROT, SNX5, SDHAF1, RBMXL2, BDKRB2, GDF3, NCOA4, HSPB1, MUCL1, GDF11,
NDUFA1, LRPAP1, SLC25A36, JARID2, MMS22L, CALCOCO2, GJB1, MPP1, BBS12, VPS25, DPY30, SLC25A5, MKRN1, NANOG, SLC15A3, SLC6A16, RPS19, RPS15, TRIM40, PCDHB11, NODAL, PLEKHM2, RASSF3, JAG2, DNAJB7,
MASTL, ACKR3, VPS26B, TMEM64, EXOC3L4, FGF4, IFITM2, CCDC138, GLOD5, DPPA5, TLE3, RTEL1, EDN3, FRRS1, PRR18, MIAT, RPRD2, HDAC6, RC3H2, BANF1, DOHH, LIMCH1, PPEF2, UQCC1, OAS1,
TAF4B, ACAA2, CASZ1, TDRD12, POU5F1, MCM3, PML, EPGN, SLC25A39, PFKP, GPX4, KNTC1, ULK1, MYO1F, RAPGEF4, DIABLO, SLC29A1, DBR1, CYBC1, DPEP3, SGO2, CHRNA6, ATRX, NPL, PDLIM1,
FAM184A, MRFAP1, HCRTR2, CUX1, ASS1, UQCC4, WDR5, PIR, MKLN1, SCLT1, DCLRE1B, RPL23A, KLHL15, BCAT1, DNMT3L, DDT, LCP2, ATF4, TMPRSS6, MYCBP, APLP1, RPS6KA1, RPL10, ATP5F1C, UBE2L6,
ASPA, FIGN, PI4KB, TMPRSS5, GPA33, PCDHB16, WDR20, NHP2, SPICE1, TRAK1, BANK1, BMP10, DAXX, OSBPL3, ACOX1, TET2, TIMM17B, GGA2, UBALD2, CSNK2A2, BACE2, OOEP, L3MBTL2, POLE4, RPL7A,
DIXDC1, SLAIN2, TMEM151B, HESX1, PCCB, AAMP, TBX19, MLIP, GNPNAT1, VPS26A, SNHG8, THEMIS, FAM78A, ATP6AP2, SLC22A14, TMEM107, EIF2S2, KLHL13, IDH3G, BCL11A, UPP1, CKM, DKK2, FAM25C, WDR89,
CISD1, INO80E, ADRB3, ZMYND19, NHERF1, CLDN9, C2CD4C, FZD6, TEX101, CHD2, SMTNL2, SYCE2, NR5A2, NPM1, GABARAPL2, LSM3, CD9, ESRRB, BTRC, IFITM1, ARHGAP26, DYNLT1, TXNIP, LENEP, MRI1,
MCM2, IGSF23, BEST1, SEMA3A, FBL, LACTB2, CDC5L, KLF2, GM2A, LRBA, RPA2, TBCEL, UNG, CCDC30, BOLA1, MTCH2, RBM11, CNTROB, PARP1, USP1, IRX4, FOXJ3, CIMAP1A, ARIH2, ACAT1,
CDC73, PBLD, LAPTM5, GPCPD1, SIN3A, POLR2B, SLC13A1, MSH2, URI1, NOL8, CNOT8, RPL35, MRPL15, DTYMK, ENAH, CEP85, TBX6, ARHGEF12, PCDHB19P, AQP3, CTDSPL2, APOC1, IRF3, MAGEB16, RAD21,
UBR4, AKAP19, TCEA2, GNGT1, L2HGDH, SLFN12, TCOF1, SHMT1, GCLM, UCP2, SMYD2, BCL2, CLGN, ISOC1, ELOVL6, SLC14A1, POLDIP3, GSR, ABCB1, H19, TDH, MSH6, APOL6, ATP6V1C2, SLC25A12,
KIAA0586, ZMYND8, NOS1, SUN1, ARRDC5, SPDYA, TPD52, FBXO15, TNK2, KIT, CFAP251, BSN, MRPL19, NONO, GPR150, USP9X, SNHG3, PRMT3, DCAF13, SLC6A17, HIRA, KCNJ10, RRM2, G2E3, COX5B,
ZNF296, LRRTM1, PTPDC1, TMEM41B, IFT81, SFTPC, CACNA2D2, TTL, PPP4C, TCL1A, DEPDC7, POLD1, ITGA9, OR5P3, PCDH20, COX5A, MGA, GIMAP7, CLN8, FOXD3, HEPACAM, TMEM40, TAL2, ACSS2, CDK16,
CILK1, AKT3

Decreased expression (698):
ENC1, CRYAB, KRT8, PON3, NISCH, SIDT2, KLF6, PPP1R2, ZWINT, GLIS2, LGALS1, ARHGEF17, COP1, DARS2, DPYSL2, MKNK2, CREB3, IGFBP4, ACTA2, SERPINB5, IAH1, LPP, ALG10B, TRIM37, GTF2I,
BSCL2, BFAR, TBCA, CDC42BPA, FAXC, FLNA, DEGS1, STEAP1, NCS1, CSF1, MPZL1, CTNND1, CSNK1A1, VCL, ACTN1, PJA2, AGAP2, ZMIZ1, UBC, COL7A1, HMGA2, FZD2, MYL9, CPEB2, KIFAP3,
RBMS1, RRAS2, FKBP10, TSKU, PRNP, LASP1, CCN1, THBS1, CLDN7, DBN1, GABRB2, FAM107B, LHFPL6, MAP6, GLIPR2, CTTNBP2NL, OSTC, ITGA3, SOX11, GOLIM4, RHNO1, STON1, TAGLN, FKBP1A, ANXA1,
MANF, SFN, FYTTD1, RGS12, GPRC5A, SH3PXD2A, PLEKHA8, KRTAP3-2, SSR1, BCL2L11, PHC2, GNG2, TMEM184C, AXL, CAB39, ACTR3, YWHAB, TPM1, TPM2, IGF2BP3, MDK, VASH2, SEL1L, ITGB1, GPR153,
TIMP2, IGF2BP1, RAMP2, ARPP19, YAF2, KANSL1, PKP2, STT3B, PPP1R14B, PMP22, VGLL3, TRIM35, CCDC47, MARCKS, TNFRSF12A, COL11A1, SLC35A3, ANXA3, RTN3, FLNB, NRIP1, TCF12, GSN, GARIN5A, TMEM248,
PIP4P2, CACUL1, WIPI1, ARFGEF1, HAPLN1, KRT18, MEG8, IKBIP, ATG4C, SURF4, SH3BGRL, PUDP, FUBP1, COX6A1, CLASP1, NCAN, SSU72, CCND1, RAB10, CSRP1, F3, ADD1, ABHD2, PLK2, HERC2,
CAVIN1, CD300LD, EDEM1, PDLIM7, MARCKSL1, BRD7, PAWR, CPD, OLA1, ITPR2, FHL1, HDLBP, PCDHAC2, SUZ12, HMGN1, TSPAN9, MYH10, MYH9, CDH2, SUCO, SLC2A1, SPSB1, NRAS, BAG2, FHIP2B,
BHLHE23, CALD1, PCBP4, TMX3, CLCF1, MTMR2, CAV1, GULP1, CITED1, RHOT2, TREM2, MYO1C, ARPC5, MAP1LC3B, NPHS2, MSL3B, EIF3C, RBP1, GCNT1, CNPY2, SHROOM2, INA, PRSS23, OGFRL1, IWS1,
TIAL1, MORC2, FOSL2, TMEM132A, SERINC1, SERPINH1, VIM, DUSP14, PERP, HSPB8, TUBB6, BLTP1, COL1A1, XPO7, CLU, KCTD3, BTG2, MAP4K5, RC3H1, NR6A1, CNIH4, MAPRE2, RAC1, BCL2L1, PARD6B,
VPS36, ARF4, PRPF40A, SLC51B, CNN2, RCAN2, PTCD3, SERTAD4, ACSL4, CMTM3, LIMD2, RNPC3, KPNA4, FAM90A1, CAV2, SLC39A10, RRP1, SH3GLB1, UPK3A, PLPBP, TMED10, HNF1B, CHN1, STMN2, SLC60A2,
GBP2, ACTA1, NME1, TCEAL9, UBE2B, RHOB, RND3, AMOTL1, TP53BP1, ABLIM1, BAZ1A, CDK2AP1, CAP1, HS6ST2, ADAMTS5, ARL4C, CDIPT, PLXNC1, RAB34, CEMIP2, PTEN, SPARC, ARSB, CERT1, AMMECR1L,
DUSP4, TPM4, GATM, GBP1, SYNPO2L, PCDH7, TENT5B, RHOH, S100A10, ARF3, TMEM126A, CD24, ARSK, SCD5, CCN4, RAP1B, CALU, PDPN, PLIN2, RNF139, GPC4, CD44, ST14, TMEM47, EPHA3,
ABRACL, PLAUR, GDPD5, MSN, UBE3C, TMEM38B, SETD7, HYOU1, MYADM, PCNX4, RPL13, PIEZO1, TNFRSF19, SDC1, AMPD2, TRIM3, MIDN, ERGIC1, SELENOW, FGF21, RCN2, UBP1, GATAD1, PITX2, DOCK11,
SLC5A10, SLC25A53, TPR, PIM1, UBE2J1, FAM174A, TGFB2, ENTPD5, NXN, TEAD2, CPNE2, BCAM, ELOVL1, APP, DNAJA2, STPG1, CDC42EP3, CUL1, MOB3A, SLITRK5, EXOC4, AHCY, PON2, TMSB4X, SSR3,
SPCS1, AIF1L, RNF128, HPCAL1, SOX4, SSBP3, PAX6, ATP6V1D, SFTPA1, SKP2, QSOX1, PMAIP1, RIPK4, FRMD4B, STX12, UBE2E3, HCFC1R1, PLOD2, SEM1, NEDD4, CNOT7, DUSP1, NRG3, HINFP, ARAP3,
EFNB2, HSP90B1, ARL5A, GSTA2, SERPINB9, FN1, RBPMS, HSPA1B, TBXT, CPNE8, GAP43, RTN4, ARHGAP23, WNK1, GNPDA2, PRPF39, CHTF8, RWDD4, SPAG9, PBX3, MSL3, MAGEA6, EPDR1, NEO1, RBM27,
ACVR2A, KLF7, TIRAP, CAPN2, AMOTL2, EPN2, CNEP1R1, KLHDC2, MCL1, MTX2, RAB2A, MEG3, NREP, BLTP2, NEFL, KLF3, GLS, COPA, ZZEF1, SNAPC3, AP2A2, BNIP2, PALLD, TSPAN18, CDKN1A,
PPP4R2, CCDC127, TMEM33, PPP6R3, PRKCI, NPNT, PPP1R18, SEPTIN11, SRI, S100A6, TRIM59, EPHA1, ANLN, ITGAV, WWTR1, INSIG2, C8orf82, RABGAP1L, EIF4EBP2, ARF6, GRK6, MRS2, LPGAT1, PICALM, MIER1,
ATXN7L1, STEAP2, F7, RPS6KA3, LOC100505478, PFN2, FAM13C, GNG3, DAPK3, DHX15, GLI3, VAMP3, CKS1B, NGEF, CAMSAP2, CFL1, EIF3J, ANKRD17, UBE2E2, ZNF354C, UTRN, RIN1, LPAR4, FAM120AOS, GNAQ,
ZFPM2, GNAS, ACTC1, PHLDA1, VAT1, CNN1, ANXA8, PARVA, MSI2, RAB12, TCEAL8, MAPKAPK3, AXIN2, PHF14, MGST3, KHDRBS1, CD109, LITAF, EML1, PRPS2, CCT3, NUAK1, BLOC1S5, SLC25A4, TMSB10,
CITED2, IER3, NUDT19, TBCD, TSPAN6, RBCK1, HMGCS1, FEM1C, CYP51A1, KPNA3, NOTCH3, CAPN10, SNX6, CAGE1, LILRB3, TMEM268, NT5DC2, BBX, FIGLA, ECHDC3, DLAT, MXRA8, SAMD4A, MYL12A, LIMS1,
KLHL9, CAPZB, DNAJC18, ETS1, CCNG1, PLAC8, PTGR3, RORA, ZNF319, CDC25A, AHNAK, EPB41L3, SDHA, CD151, SAP18, CHD4, FNDC3B, ISX, ZFAND5, NCKAP5L, CD276, MAST2, FARSA, GAS2L1, PDLIM5,
SHISA4, THSD4, CLN6, ABCA1, CENPM, SORD, RNF17, EIF4G3, PKLR, CATSPERH, COX7A1, SMIM20, WRAP73, MCM10, CCND3, SIVA1, TUBA4A, SMAD6, NOP53, POLR1B, FTH1, KIF21B, MYMK, CHURC1, CFP,
CENPV, TEX2, ASAP3, NAP1L1, ADM, ATAD5, ADAM15, TMEM25, VEGFB, FGFR4, TMEM236, IMPDH2, RPL29, KNSTRN, FGD4, UBE2S, OGT, ZNF710, PDZD2, RPS21, TYRO3, MAPK8IP2, PLA2G1B, HERC4, VRK1,
PSMC3IP, LRP1, NOP10, RNF40, NDUFA11, DNAJC6, MOV10, SAMM50, DBX1, ZFP57, ZBTB21, ZNF658, CSRNP2, ZDHHC17, SLC35A4, RWDD2B, RALGAPB, ICAM1, NLGN1, HTATIP2, FSD2, NPVF, CDT1, HCK, ENO4,
SRP19, HLA-A, TALDO1, POLR3E, SF3A2, SLC7A3, SMC1A, TNIP1, OTX2, CIB3, RPL15, MTARC2, FOXRED1, USP7, BMPER, KIF5A, CTU2, ATR, MAEL, RBM6, PIKFYVE, CASP9, FADS3, NFKBIA, SHISAL2B,
TRIM24, TNS3, DSCC1, FGF12, CLXN, WNT8B, TDO2, SLC22A2, RCHY1, TAOK2, WFDC2, UBR5, PRDM14, KALRN, NLGN3, RAB27A, UTF1, LMO3, AKAP11, TMLHE, C1QL3, GJB3, MTFR1L, CDC23, DNAI1,
SARS1, TIMM8A, ABHD11, ZNF274, RERE, TRIM25, SULT1C2, DDX43, MED13L, COBL, DPPA4, TBX4, PHACTR2, CYP2W1, RAE1, STAMBPL1, PRRC1, ZNF260, RPL36, MAST4, PNLIP, OSBPL2, ELF3

Study: GSE31354
Link: http://www.ncbi.nlm.nih.gov/geo/query/acc.cgi?acc=GSE31354
